# LJP006 HT29 24H-XMD11-85H-10

Organism: Homo sapiens
Source: Enrichr library LINCS L1000 Chem Pert
Set type: genes differentially expressed after treatment with a drug or compound
Resource: https://clue.io/

Up-regulated or higher (35):
- ALDOC (aldolase, fructose-bisphosphate C)
- ATP6V1D (ATPase H+ transporting V1 subunit D)
- CCDC92 (coiled-coil domain containing 92)
- CD44 (CD44 molecule (IN blood group))
- CDKN1A (cyclin dependent kinase inhibitor 1A)
- CYP1B1 (cytochrome P450 family 1 subfamily B member 1)
- DHCR24 (24-dehydrocholesterol reductase)
- DNAJC6 (DnaJ heat shock protein family (Hsp40) member C6)
- DUSP14 (dual specificity phosphatase 14)
- DYNLT3 (dynein light chain Tctex-type 3)
- ETV5 (ETS variant transcription factor 5)
- FDFT1 (farnesyl-diphosphate farnesyltransferase 1)
- FGF13 (fibroblast growth factor 13)
- GNS (glucosamine (N-acetyl)-6-sulfatase)
- GOLGA8H (golgin A8 family member H)
- GPNMB (glycoprotein nmb)
- HMGCS1 (3-hydroxy-3-methylglutaryl-CoA synthase 1)
- HOXC6 (homeobox C6)
- IARS2 (isoleucyl-tRNA synthetase 2, mitochondrial)
- INSIG1 (insulin induced gene 1)
- LDLR (low density lipoprotein receptor)
- LGALS1 (galectin 1)
- MAST2 (microtubule associated serine/threonine kinase 2)
- MSMO1 (methylsterol monooxygenase 1)
- NEAT1 (nuclear paraspeckle assembly transcript 1)
- RABEP2 (rabaptin, RAB GTPase binding effector protein 2)
- RSRP1 (arginine and serine rich protein 1)
- SPTSSA (serine palmitoyltransferase small subunit A)
- SQSTM1 (sequestosome 1)
- SRRM2 (serine/arginine repetitive matrix 2)
- STXBP1 (syntaxin binding protein 1)
- TCFL5 (transcription factor like 5)
- TGFBI (transforming growth factor beta induced)
- TUBA1A (tubulin alpha 1a)
- VAT1 (vesicle amine transport 1)

Down-regulated or lower (48):
- CD163 (CD163 molecule)
- TFAP2A (transcription factor AP-2 alpha)
- SRD5A1 (steroid 5 alpha-reductase 1)
- PLTP (phospholipid transfer protein)
- PAICS (phosphoribosylaminoimidazole carboxylase and phosphoribosylaminoimidazolesuccinocarboxamide synthase)
- CFB (complement factor B)
- NRIP1 (nuclear receptor interacting protein 1)
- LTBP1 (latent transforming growth factor beta binding protein 1)
- ARG1 (arginase 1)
- MLLT11 (MLLT11 transcription factor 7 cofactor)
- S100A2 (S100 calcium binding protein A2)
- IGKV4-1 (immunoglobulin kappa variable 4-1)
- INPP4B (inositol polyphosphate-4-phosphatase type II B)
- IFRD2 (interferon related developmental regulator 2)
- GRB14 (growth factor receptor bound protein 14)
- CD69 (CD69 molecule)
- NME1 (NME/NM23 nucleoside diphosphate kinase 1)
- POLE2 (DNA polymerase epsilon 2, accessory subunit)
- LRRC17 (leucine rich repeat containing 17)
- PTGS2 (prostaglandin-endoperoxide synthase 2)
- CTNNAL1 (catenin alpha like 1)
- ICAM3 (intercellular adhesion molecule 3)
- RARRES2 (retinoic acid receptor responder 2)
- RGS1 (regulator of G protein signaling 1)
- LOXL1 (lysyl oxidase like 1)
- MUC16 (mucin 16, cell surface associated)
- EVL (Enah/Vasp-like)
- ALOX5AP (arachidonate 5-lipoxygenase activating protein)
- CYCS (cytochrome c, somatic)
- LPL (lipoprotein lipase)
- MMP9 (matrix metallopeptidase 9)
- IGKC (immunoglobulin kappa constant)
- TSPAN4 (tetraspanin 4)
- FAM107A (family with sequence similarity 107 member A)
- CBS (cystathionine beta-synthase)
- CP (ceruloplasmin)
- CLEC2B (C-type lectin domain family 2 member B)
- LTF (lactotransferrin)
- FAH (fumarylacetoacetate hydrolase)
- EREG (epiregulin)
- S100A9 (S100 calcium binding protein A9)
- ZIC1 (Zic family zinc finger 1)
- NR4A2 (nuclear receptor subfamily 4 group A member 2)
- RGS2 (regulator of G protein signaling 2)
- RNASE1 (ribonuclease A family member 1, pancreatic)
- COL1A2 (collagen type I alpha 2 chain)
- TRBC1 (T cell receptor beta constant 1)
- DDX21 (DExD-box helicase 21)
